Organism: Homo sapiens
Source: Enrichr library LINCS L1000 Chem Pert
Set type: genes differentially expressed after treatment with a drug or compound
Resource: https://clue.io/

Up-regulated or higher (48):
NEBL, SLC1A4, KRT7, PCK2, INPP1, PYCR1, ASNS, TRIB3, CSTA, YARS1, TIMP1, SERPINE1, S100A2, IL1A, CEBPG, ATF4, LIMCH1, ARHGEF2, KRT18, PSAT1, SEL1L3, STC2, GADD45A, DHRS2, AQP3,
CDKN1A, TNFRSF10B, SARS1, SHMT2, DDX10, DNAJC12, ANXA1, IARS1, DDIT4, EIF4EBP1, MARS1, PHGDH, S100P, NIBAN1, INHBA, TNFAIP2, TPM2, OPTN, PMAIP1, AMIGO2, NPEPL1, F3, XBP1

Down-regulated or lower (14):
HMGN3, LAMP5, NTS, MDK, RNF128, TOP2A, CCNA2, KIF20A, CCND3, AURKA, DBI, HOXC6, EPHA3, MARCKSL1

Gene list: LJP008 A549 24H-GSK-J4-10
